CPC010 HA1E 6H-BRD-U86222656-10.0
Homo sapiens, Enrichr library LINCS L1000 Chem Pert

Set type: genes differentially expressed after treatment with a drug or compound
Resource: https://clue.io/

Up-regulated or higher (70):
- MMP1 (matrix metallopeptidase 1)
- CRY2 (cryptochrome circadian regulator 2)
- CFH (complement factor H)
- APOE (apolipoprotein E)
- BNC2 (basonuclin zinc finger protein 2)
- EP300 (EP300 lysine acetyltransferase)
- KLHL26 (kelch like family member 26)
- HAVCR1 (hepatitis A virus cellular receptor 1)
- CBFA2T2 (CBFA2/RUNX1 partner transcriptional co-repressor 2)
- FLJ42627 (uncharacterized LOC645644)
- ANKRD12 (ankyrin repeat domain 12)
- GRN (granulin precursor)
- CBLL1 (Cbl proto-oncogene like 1)
- RPL28 (ribosomal protein L28)
- TBC1D13 (TBC1 domain family member 13)
- RAD50 (RAD50 double strand break repair protein)
- FOXC2 (forkhead box C2)
- DUSP5 (dual specificity phosphatase 5)
- PTPRC (protein tyrosine phosphatase receptor type C)
- ADCYAP1 (adenylate cyclase activating polypeptide 1)
- REG1CP (regenerating family member 1 gamma, pseudogene)
- BATF (basic leucine zipper ATF-like transcription factor)
- CASKIN2 (CASK interacting protein 2)
- GFAP (glial fibrillary acidic protein)
- PHGDH (phosphoglycerate dehydrogenase)
- RPAIN (RPA interacting protein)
- PTK2B (protein tyrosine kinase 2 beta)
- EDA (ectodysplasin A)
- ETV2 (ETS variant transcription factor 2)
- IGHM (immunoglobulin heavy constant mu)
- CDV3 (CDV3 homolog)
- CDC14A (cell division cycle 14A)
- GUCY1B1 (guanylate cyclase 1 soluble subunit beta 1)
- CD40 (CD40 molecule)
- HSPH1 (heat shock protein family H (Hsp110) member 1)
- GAPDH (glyceraldehyde-3-phosphate dehydrogenase)
- EN1 (engrailed homeobox 1)
- ERGIC3 (ERGIC and golgi 3)
- ANKRA2 (ankyrin repeat family A member 2)
- DICER1 (dicer 1, ribonuclease III)
- NTRK2 (neurotrophic receptor tyrosine kinase 2)
- CLN3 (CLN3 lysosomal/endosomal transmembrane protein, battenin)
- PLCE1 (phospholipase C epsilon 1)
- POLD4 (DNA polymerase delta 4, accessory subunit)
- ARID1A (AT-rich interaction domain 1A)
- HOMER2 (homer scaffold protein 2)
- NR0B2 (nuclear receptor subfamily 0 group B member 2)
- SMC1A (structural maintenance of chromosomes 1A)
- INVS (inversin)
- KDM4C (lysine demethylase 4C)
- CASP1 (caspase 1)
- HIGD2A (HIG1 hypoxia inducible domain family member 2A)
- ALG8 (ALG8 alpha-1,3-glucosyltransferase)
- RHOV (ras homolog family member V)
- DTNA (dystrobrevin alpha)
- CRTC3 (CREB regulated transcription coactivator 3)
- ARL6IP1 (ARL6 interacting reticulophagy regulator 1)
- ARHGAP22 (Rho GTPase activating protein 22)
- ARHGAP33 (Rho GTPase activating protein 33)
- BIRC2 (baculoviral IAP repeat containing 2)
- ANK1 (ankyrin 1)
- AK2 (adenylate kinase 2)
- HSP90B1 (heat shock protein 90 beta family member 1)
- NOTCH1 (notch receptor 1)
- ARHGAP19 (Rho GTPase activating protein 19)
- ZNF586 (zinc finger protein 586)
- IDUA (alpha-L-iduronidase)
- DSG2 (desmoglein 2)
- ADH5 (alcohol dehydrogenase 5 (class III), chi polypeptide)
- ARHGAP35 (Rho GTPase activating protein 35)

Down-regulated or lower (44):
AP1M2, ARPC2, CEP135, ADCY2, GATA3, PIK3R4, GYG2, RUVBL1, DUSP7, ABI2, EIF5, EYA2, OXCT1, ARHGAP28, ADAM3A, ACOX1, BIRC7, RXYLT1, CDC42BPA, GNRHR, BABAM2, ARPP19, STAT5B, BAD, CYP2A7,
ATP6V1D, NALF2, DKFZP434A062, FGA, ARL3, ABCG1, DYNLL1, TMEM109, EIF5B, DTNB, RAB31, ALAD, AICDA, IL21R, ASS1, DLX5, COPB2, ACOT7, TWF2
